Organism: Homo sapiens
Source: BioGRID ORCS
Library: CRISPRn targeted library (Hacohen, 2020) (CRISPRn, knockout, Cas9)
Format: Pool, phenotype screen
Genes scored: 874
Analysis: FDR
Hit criterion: Score.1 (FDR) < 0.05
Study: Li B (2020), PMID 31919360

Hits (121):
- ATP6V0B (ATPase H+ transporting V0 subunit b): FDR 3.07e-12
- ATP6V0C (ATPase H+ transporting V0 subunit c): FDR 3.07e-12
- ATP6V1B2 (ATPase H+ transporting V1 subunit B2): FDR 3.07e-12
- ATP6V1F (ATPase H+ transporting V1 subunit F): FDR 3.07e-12
- PCID2 (PCI domain containing 2): FDR 3.07e-12
- WDR7 (WD repeat domain 7): FDR 3.07e-12
- ATP6AP1 (ATPase H+ transporting accessory protein 1): FDR 3.64e-12
- ATP6AP2 (ATPase H+ transporting accessory protein 2): FDR 3.64e-12
- ATP6V1A (ATPase H+ transporting V1 subunit A): FDR 9.17e-12
- SLC35A1 (solute carrier family 35 member A1): FDR 9.17e-12
- ATP6V1E1 (ATPase H+ transporting V1 subunit E1): FDR 1.3e-11
- SRP14 (signal recognition particle 14): FDR 1.06e-10
- ATP6V1G1 (ATPase H+ transporting V1 subunit G1): FDR 4.16e-10
- ATP6V1H (ATPase H+ transporting V1 subunit H): FDR 4.57e-10
- ATP6V1C1 (ATPase H+ transporting V1 subunit C1): FDR 9.07e-10
- RABGGTB (Rab geranylgeranyltransferase subunit beta): FDR 8.9e-09
- VMA22 (vacuolar ATPase assembly factor VMA22): FDR 2.33e-08
- ATP6V1D (ATPase H+ transporting V1 subunit D): FDR 6.59e-08
- DBR1 (debranching RNA lariats 1): FDR 2.73e-07
- COG3 (component of oligomeric golgi complex 3): FDR 2.73e-07
- DPAGT1 (dolichyl-phosphate N-acetylglucosaminephosphotransferase 1): FDR 1.05e-06
- VMA12 (vacuolar ATPase assembly factor VMA12): FDR 1.13e-06
- SRPRB (SRP receptor subunit beta): FDR 2.74e-06
- MCM3AP (minichromosome maintenance complex component 3 associated protein): FDR 1.06e-05
- GGPS1 (geranylgeranyl diphosphate synthase 1): FDR 2.21e-05
- COG4 (component of oligomeric golgi complex 4): FDR 3.29e-05
- TPR (translocated promoter region, nuclear basket protein): FDR 3.81e-05
- RCC1 (regulator of chromosome condensation 1): FDR 3.93e-05
- ATP6V0D1 (ATPase H+ transporting V0 subunit d1): FDR 6.13e-05
- SRP54 (signal recognition particle 54): FDR 0.000163
- TRAPPC8 (trafficking protein particle complex subunit 8): FDR 0.000211
- SCAP (SREBF chaperone): FDR 0.000211
- NSF (N-ethylmaleimide sensitive factor, vesicle fusing ATPase): FDR 0.000211
- SRP19 (signal recognition particle 19): FDR 0.000265
- YKT6 (YKT6 vesicular SNARE protein): FDR 0.000265
- ALG2 (ALG2 alpha-1,3/1,6-mannosyltransferase): FDR 0.000358
- COG2 (component of oligomeric golgi complex 2): FDR 0.000358
- NUDT21 (nudix hydrolase 21): FDR 0.000486
- TRAPPC4 (trafficking protein particle complex subunit 4): FDR 0.000486
- TRAPPC11 (trafficking protein particle complex subunit 11): FDR 0.000827
- CMTR1 (cap methyltransferase 1): FDR 0.00103
- EEF2 (eukaryotic translation elongation factor 2): FDR 0.00125
- SYS1 (SYS1 golgi trafficking protein): FDR 0.00143
- PREB (prolactin regulatory element binding): FDR 0.00151
- TRAPPC3 (trafficking protein particle complex subunit 3): FDR 0.00163
- NUP85 (nucleoporin 85): FDR 0.00191
- ENY2 (ENY2 transcription and export complex 2 subunit): FDR 0.00191
- COG1 (component of oligomeric golgi complex 1): FDR 0.00191
- SARS1 (seryl-tRNA synthetase 1): FDR 0.00191
- SPCS3 (signal peptidase complex subunit 3): FDR 0.00194
- COPA (coat protein complex I subunit alpha): FDR 0.00195
- SEC16A (SEC16 homolog A, endoplasmic reticulum export factor): FDR 0.00208
- TRAPPC5 (trafficking protein particle complex subunit 5): FDR 0.00208
- PAXBP1 (PAX3 and PAX7 binding protein 1): FDR 0.00285
- BET1 (Bet1 golgi vesicular membrane trafficking protein): FDR 0.003
- RABGGTA (Rab geranylgeranyltransferase subunit alpha): FDR 0.00342
- TRAPPC1 (trafficking protein particle complex subunit 1): FDR 0.00342
- EXOC4 (exocyst complex component 4): FDR 0.0036
- TMEM38A (transmembrane protein 38A): FDR 0.00372
- COG8 (component of oligomeric golgi complex 8): FDR 0.00375
- CHMP6 (charged multivesicular body protein 6): FDR 0.00434
- MBTPS1 (membrane bound transcription factor peptidase, site 1): FDR 0.00468
- SRRT (serrate, RNA effector molecule): FDR 0.00475
- POLR3A (RNA polymerase III subunit A): FDR 0.00538
- SRP9 (signal recognition particle 9): FDR 0.00595
- COPG1 (coat protein complex I subunit gamma 1): FDR 0.00744
- RARS2 (arginyl-tRNA synthetase 2, mitochondrial): FDR 0.00977
- CSE1L (chromosome segregation 1 like): FDR 0.0101
- POLR3H (RNA polymerase III subunit H): FDR 0.0104
- SCFD1 (sec1 family domain containing 1): FDR 0.0118
- VPS54 (VPS54 subunit of GARP complex): FDR 0.0124
- RRP12 (ribosomal RNA processing 12 homolog): FDR 0.0145
- TUBGCP2 (tubulin gamma complex component 2): FDR 0.0161
- SNX18 (sorting nexin 18): FDR 0.0162
- TTC27 (tetratricopeptide repeat domain 27): FDR 0.0162
- VPS13D (vacuolar protein sorting 13 homolog D): FDR 0.0165
- GOSR2 (golgi SNAP receptor complex member 2): FDR 0.0165
- ANKLE2 (ankyrin repeat and LEM domain containing 2): FDR 0.0165
- SEZ6L (seizure related 6 homolog like): FDR 0.0166
- POP7 (POP7 ribonuclease P/MRP subunit): FDR 0.0193
- RNASEK (ribonuclease K): FDR 0.0207
- RPLP0 (ribosomal protein lateral stalk subunit P0): FDR 0.0207
- SEC13 (SEC13 homolog, nuclear pore and COPII component): FDR 0.0212
- AFG3L2 (AFG3 like matrix AAA peptidase subunit 2): FDR 0.0218
- RPL6 (ribosomal protein L6): FDR 0.0221
- SMARCB1 (SWI/SNF related BAF chromatin remodeling complex subunit B1): FDR 0.0222
- CCT4 (chaperonin containing TCP1 subunit 4): FDR 0.0242
- POLE2 (DNA polymerase epsilon 2, accessory subunit): FDR 0.0263
- ACTB (actin beta): FDR 0.0274
- NUP153 (nucleoporin 153): FDR 0.0299
- MYH9 (myosin heavy chain 9): FDR 0.0308
- EXOC2 (exocyst complex component 2): FDR 0.0308
- PKD1 (polycystin 1, transient receptor potential channel interacting): FDR 0.0309
- SLC39A7 (solute carrier family 39 member 7): FDR 0.0327
- TOP2A (DNA topoisomerase II alpha): FDR 0.0327
- EIF2B4 (eukaryotic translation initiation factor 2B subunit delta): FDR 0.0342
- SOCS3 (suppressor of cytokine signaling 3): FDR 0.0359
- RPN1 (ribophorin I): FDR 0.0365
- PLLP (plasmolipin): FDR 0.0369
- VHL (von Hippel-Lindau tumor suppressor): FDR 0.0373
- TMEM258 (transmembrane protein 258): FDR 0.0373
- SLC26A10P (solute carrier family 26 member 10, pseudogene): FDR 0.0373
- FAM25A (family with sequence similarity 25 member A): FDR 0.0375
- SFSWAP (splicing factor SWAP): FDR 0.0375
- SFPQ (splicing factor proline and glutamine rich): FDR 0.0383
- POLR1F (RNA polymerase I subunit F): FDR 0.0395
- SART3 (spliceosome associated factor 3, U4/U6 recycling protein): FDR 0.0412
- PLA2G10 (phospholipase A2 group X): FDR 0.0412
- CDK1 (cyclin dependent kinase 1): FDR 0.0429
- NXF1 (nuclear RNA export factor 1): FDR 0.0431
- DAD1 (defender against cell death 1): FDR 0.0431
- SCRT1 (scratch family transcriptional repressor 1): FDR 0.0431
- DYRK1A (dual specificity tyrosine phosphorylation regulated kinase 1A): FDR 0.0431
- BRF2 (BRF2 general transcription factor IIIB subunit): FDR 0.0431
- HAUS8 (HAUS augmin like complex subunit 8): FDR 0.0431
- TBP (TATA-box binding protein): FDR 0.0432
- EXOC3 (exocyst complex component 3): FDR 0.044
- ZSCAN20 (zinc finger and SCAN domain containing 20): FDR 0.0459
- AARS1 (alanyl-tRNA synthetase 1): FDR 0.0465
- NCBP2 (nuclear cap binding protein subunit 2): FDR 0.0474
- RPN2 (ribophorin II): FDR 0.0475

Screen: Increased resistance to virus (host dependency factors) in A-549, Virus: Influenza A (A/Puerto Rico/8/1934(H1N1) 5 MOI
Based on the results of the primary screen the authors performed a targeted secondary screen with 10 sgRNAs/gene for the top 1000 ranked genes from the initial screen|Cells transduced with the sgRNA library and exposed to influenza were FACS sorted for expression of viral HA. Cells with low viral HA were sorted into an "uninfected" bin and sgRNAs enriched in this bin should represent host dependency factors.
Cells: A-549 (Non-Small Cell Lung Cancer Cell Line)
Setup: Virus Exposure, 16 Hours, Virus: Influenza A (A/Puerto Rico/8/1934(H1N1) 5 MOI
Phenotype: response to virus
